BRD-K33204746
Homo sapiens, Harmonizome dataset LINCS L1000 CMAP Chemical Perturbation Consensus Signatures

Set type: small molecule perturbation
Association: gene-small molecule associations by differential expression of gene following small molecule perturbation
Measurement: gene expression by L1000 assay

Increased expression (42):
KDELR2, DRAP1, TSPAN8, CLIP3, MYH4, MYT1, MANSC1, TPPP3, NACAD, SPEN, DUSP26, CEP170, PGAP1, FYCO1, ATP2A2, KCNH2, MAB21L1, NKX2-2, FAM66D, ZIC1, MUC5AC, STMN4, NPAS3, ARHGAP26, TNRC6B,
MASP1, PDE4DIP, IDH2, CSRNP3, ASTN2, STAT1, CSPG5, MRFAP1L1, IFNG, DDX43, MYH7, FLNC, CIT, KHSRP, ZFHX3, DRD3, TUBBP5

Decreased expression (40):
- RHEBP1 (RHEB pseudogene 1)
- TBP (TATA-box binding protein)
- IKZF1 (IKAROS family zinc finger 1)
- ZNF185 (zinc finger protein 185 with LIM domain)
- HS2ST1 (heparan sulfate 2-O-sulfotransferase 1)
- PMM2 (phosphomannomutase 2)
- LRRC32 (leucine rich repeat containing 32)
- SUZ12 (SUZ12 polycomb repressive complex 2 subunit)
- EBNA1BP2 (EBNA1 binding protein 2)
- IL18 (interleukin 18)
- CILP (cartilage intermediate layer protein)
- KDR (kinase insert domain receptor)
- AKAP5 (A-kinase anchoring protein 5)
- CNDP2 (carnosine dipeptidase 2)
- COXFA4L2 (cytochrome c oxidase hypoxia associated subunit FA4L2)
- ZNF750 (zinc finger protein 750)
- ERCC4 (ERCC excision repair 4, endonuclease catalytic subunit)
- SMCO4 (single-pass membrane protein with coiled-coil domains 4)
- TSHR (thyroid stimulating hormone receptor)
- OLR1 (oxidized low density lipoprotein receptor 1)
- PHF10 (PHD finger protein 10)
- DOCK3 (dedicator of cytokinesis 3)
- CASK (calcium/calmodulin dependent serine protein kinase)
- ADAM12 (ADAM metallopeptidase domain 12)
- CDC42 (cell division cycle 42)
- GEMIN8 (gem nuclear organelle associated protein 8)
- SENP6 (SUMO specific peptidase 6)
- PAICS (phosphoribosylaminoimidazole carboxylase and phosphoribosylaminoimidazolesuccinocarboxamide synthase)
- ABCG2 (ATP binding cassette subfamily G member 2 (JR blood group))
- CRYBG2 (crystallin beta-gamma domain containing 2)
- CCNA2 (cyclin A2)
- SLC6A16 (solute carrier family 6 member 16)
- HACD2 (3-hydroxyacyl-CoA dehydratase 2)
- TCTA (T cell leukemia translocation altered)
- TSPY1 (testis specific protein Y-linked 1)
- PHLPP2 (PH domain and leucine rich repeat protein phosphatase 2)
- USP25 (ubiquitin specific peptidase 25)
- SLC5A6 (solute carrier family 5 member 6)
- COL5A1 (collagen type V alpha 1 chain)
- SLC2A8 (solute carrier family 2 member 8)
